Set: Ivermectin_NCI-H2122
Species: Homo sapiens
Database: Harmonizome dataset Tahoe Therapeutics Tahoe 100M Perturbation Atlas
Description: Ivermectin perturbation in NCI-H2122 cell line (Tahoe Therapeutics)
Set type: drug perturbation
Association: gene-drug perturbation associations by differential expression of gene following drug perturbation
Measurement: gene expression by RNA-seq

Increased expression (100):
- SERPINE1 (serpin family E member 1)
- GAPDH (glyceraldehyde-3-phosphate dehydrogenase)
- FNDC3B (fibronectin type III domain containing 3B)
- VIM (vimentin)
- EPB41L2 (erythrocyte membrane protein band 4.1 like 2)
- DCBLD2 (discoidin, CUB and LCCL domain containing 2)
- TRIO (trio Rho guanine nucleotide exchange factor)
- KDM6A (lysine demethylase 6A)
- FN1 (fibronectin 1)
- CRADD (CARD and death domain containing adaptor protein)
- PNISR (PNN interacting serine and arginine rich protein)
- EXT1 (exostosin glycosyltransferase 1)
- OGA (O-GlcNAcase)
- PLOD2 (procollagen-lysine,2-oxoglutarate 5-dioxygenase 2)
- UBA6 (ubiquitin like modifier activating enzyme 6)
- WSB1 (WD repeat and SOCS box containing 1)
- IFIT3 (interferon induced protein with tetratricopeptide repeats 3)
- PKM (pyruvate kinase M1/2)
- SLC2A3 (solute carrier family 2 member 3)
- ASAP1 (ArfGAP with SH3 domain, ankyrin repeat and PH domain 1)
- FTL (ferritin light chain)
- ESYT2 (extended synaptotagmin 2)
- HSP90B1 (heat shock protein 90 beta family member 1)
- RPL12 (ribosomal protein L12)
- PABPC1 (poly(A) binding protein cytoplasmic 1)
- USP9X (ubiquitin specific peptidase 9 X-linked)
- HSP90AB1 (heat shock protein 90 alpha family class B member 1)
- SPAG9 (sperm associated antigen 9)
- HELZ (helicase with zinc finger)
- ERC2 (ELKS/RAB6-interacting/CAST family member 2)
- GOLGA4 (golgin A4)
- NPM1 (nucleophosmin 1)
- ENO1 (enolase 1)
- FYN (FYN proto-oncogene, Src family tyrosine kinase)
- MBNL2 (muscleblind like splicing regulator 2)
- MAP3K2 (mitogen-activated protein kinase kinase kinase 2)
- GIGYF2 (GRB10 interacting GYF protein 2)
- DTNA (dystrobrevin alpha)
- HNRNPA2B1 (heterogeneous nuclear ribonucleoprotein A2/B1)
- ELL2 (elongation factor for RNA polymerase II 2)
- KDM3A (lysine demethylase 3A)
- ADAMTS6 (ADAM metallopeptidase with thrombospondin type 1 motif 6)
- CAMTA1 (calmodulin binding transcription activator 1)
- GNAS (GNAS complex locus)
- OSBP (oxysterol binding protein)
- ATP13A3 (ATPase 13A3)
- THOC2 (THO complex subunit 2)
- HLA-B (major histocompatibility complex, class I, B)
- RPS3 (ribosomal protein S3)
- EGLN1 (egl-9 family hypoxia inducible factor 1)
- FLNB (filamin B)
- NEDD4L (NEDD4 like E3 ubiquitin protein ligase)
- HOOK2 (hook microtubule tethering protein 2)
- CLTC (clathrin heavy chain)
- EEF2 (eukaryotic translation elongation factor 2)
- GLS2 (glutaminase 2)
- KCNMA1 (potassium calcium-activated channel subfamily M alpha 1)
- TBC1D22A (TBC1 domain family member 22A)
- MYH9 (myosin heavy chain 9)
- STC1 (stanniocalcin 1)
- CNOT4 (CCR4-NOT transcription complex subunit 4)
- CDC73 (cell division cycle 73)
- BRIP1 (BRCA1 interacting DNA helicase 1)
- PHF21A (PHD finger protein 21A)
- SRP54 (signal recognition particle 54)
- BRD2 (bromodomain containing 2)
- RPS12 (ribosomal protein S12)
- RAB8B (RAB8B, member RAS oncogene family)
- IGF2BP3 (insulin like growth factor 2 mRNA binding protein 3)
- HILPDA (hypoxia inducible lipid droplet associated)
- UGCG (UDP-glucose ceramide glucosyltransferase)
- CLIP2 (CAP-Gly domain containing linker protein 2)
- SLC4A7 (solute carrier family 4 member 7)
- HSPA5 (heat shock protein family A (Hsp70) member 5)
- AFAP1 (actin filament associated protein 1)
- IFIT2 (interferon induced protein with tetratricopeptide repeats 2)
- ASPH (aspartate beta-hydroxylase)
- OLA1 (Obg like ATPase 1)
- SETD5 (SET domain containing 5)
- FTH1 (ferritin heavy chain 1)
- NAMPT (nicotinamide phosphoribosyltransferase)
- AKAP12 (A-kinase anchoring protein 12)
- YBX1 (Y-box binding protein 1)
- KMT2E (lysine methyltransferase 2E (inactive))
- R3HDM1 (R3H domain containing 1)
- RTN4 (reticulon 4)
- PFKFB4 (6-phosphofructo-2-kinase/fructose-2,6-biphosphatase 4)
- MT2A (metallothionein 2A)
- HSPD1 (heat shock protein family D (Hsp60) member 1)
- CCNL1 (cyclin L1)
- RBM39 (RNA binding motif protein 39)
- ZC3HAV1 (zinc finger CCCH-type containing, antiviral 1)
- APLP2 (amyloid beta precursor like protein 2)
- YWHAE (tyrosine 3-monooxygenase/tryptophan 5-monooxygenase activation protein epsilon)
- SEC31A (SEC31 homolog A, COPII component)
- PSMD14 (proteasome 26S subunit, non-ATPase 14)
- CSTB (cystatin B)
- GDNF (glial cell derived neurotrophic factor)
- NRIP1 (nuclear receptor interacting protein 1)
- CSDE1 (cold shock domain containing E1)

Decreased expression (100):
HSP90AA1 BACE2 PDE4D LMO7 ATOSA PITPNC1 SLC7A2 SEMA3C SVIL ABHD17C ACSL3 TXNRD1 GRB10 GPCPD1 SMURF1 SMG7 CEMIP ANXA2 LAMB3 AHNAK ATP2C2 DSCAM IFIH1 MTUS1 MYO1E
TAX1BP1 SNX9 MUC16 FAM107B OSBPL10 RAB11FIP1 CD55 MYO6 TANC1 ANKHD1 ERO1A DENND1A ELF3 RAB6A IGFBP3 CEACAM5 LIMCH1 CEP350 IGF2 SYNE2 EGFR FBXL20 FNBP1L SOX4 LGALS3
AGAP1 FOXP1 LRBA SLC38A1 ATP11A KLF5 PTPRM KRT17 STK17A PPP2R2A XPR1 CEACAM6 JUP AKAP13 SEMA4B NIPBL KATNBL1 MAST4 BZW1 TAOK3 DDX60 MGAT5 SLMAP EFNA5 PARD3
SETX FDPS AFF4 LMTK2 OXSR1 NRG1 TEAD1 HERC4 BTG1 PATJ B4GALT5 ITGA5 NPTN EZR CDYL LAMC2 ARHGAP32 RALA TJP1 KANSL1 ACTN4 CELF1 MATR3 ARHGAP5 CMIP
